Organism: Homo sapiens
Source: Enrichr library LINCS L1000 Chem Pert
Set type: genes differentially expressed after treatment with a drug or compound
Resource: https://clue.io/

Up-regulated or higher (73):
HMGCS1, MYH11, JUN, PMP22, CLU, EFNB2, S100A2, EEF1D, HS3ST1, MLF1, PPIF, SLC16A3, MAP1B, ABCG2, BHLHE41, HMGCS2, UCHL3, RRAGD, LAMC2, ALDH1A3, LIF, CXCL8, PSD3, DEFB1, IGFBP3,
HRH1, MET, ATP2B1, FOSL1, TNFRSF10B, KRT19, DPYSL3, SFN, SERPINE2, EIF4B, PLAUR, NPIPB3, LAMB3, GREM1, ARL4C, IL1B, TGFA, PHLDA2, TM4SF1, TNPO1, SDC4, PLAU, POPDC3, APOC1, CDCP1,
KLK10, KCNMA1, EIF5A, PLAT, SOX9, KCTD12, SRPX, PHLDA1, HNRNPD, PRSS3, MSLN, SRRM2, MAMLD1, VCAM1, MUC16, CXCL1, PYCR1, MUC4, RHCG, SPON1, TNFAIP3, SCG5, SST

Down-regulated or lower (140):
ADI1, ADRB2, AKAP7, ALCAM, ANP32E, ANXA3, APOD, ARL6IP1, ASPM, AURKA, AZGP1, BEX1, BIRC5, BUB1, BUB1B, C2CD5, C4BPA, CCN1, CCN2, CCN3, CCNA2, CCNB2, CCND3, CCNG2, CDC20,
CDC25B, CDCA3, CDK1, CDK19, CDKN1B, CDKN2C, CDKN3, CENPA, CENPE, CENPF, CEP55, CHRDL1, CITED2, CKS2, CTDSP2, CX3CR1, CXCL12, CYP1B1, DAAM1, DCN, DEPDC1, DLC1, DLGAP5, DNAJB4, EFEMP1,
ETV1, FGA, FGG, FOXM1, FSTL1, GADD45B, GATA2, GTSE1, H1-10, H2AX, H2AZ2, HERC6, HMG20B, HMGB2, HMGB3, HMGN3, HMMR, HOXC6, ID1, ID2, ID3, ID4, IFI44, IFI44L, IFIT1,
IFIT3, IFITM1, IGFBP2, IGFBP5, ITGBL1, KIF11, KIF14, KIF18A, KIF20A, KIF23, KIF4A, KLHDC2, KPNA2, LAMP3, LUM, MKI67, MYBL1, NCAPD2, NCAPG, NDC80, NEDD9, NEFH, NEK2, NPY1R, NUSAP1,
OAS1, PBK, PBX1, PHACTR2, PLAC8, PLK1, PLPP3, PON3, PRC1, PRKCB, PRSS23, PSRC1, PTTG1, PXDN, RAD21, S100A8, SEPHS1, SLC38A2, SMC4, SPAG5, SPC25, STMN1, TARP, TAX1BP3, TCF4,
TFPI, TMEM50A, TMPO, TMSB15A, TMT1A, TOP2A, TRIM22, TSPAN13, TTK, UBE2S, VAMP1, VAV3, WDTC1, YKT6, ZBTB16

Gene set: LJP006 HCC515 24H-AZD-5438-1.11
